Organism: Homo sapiens
Source: Enrichr library LINCS L1000 Chem Pert
Set type: genes differentially expressed after treatment with a drug or compound
Resource: https://clue.io/

Up-regulated or higher (7):
CYP2W1, ACVR1B, TEX10, ITGA4, CDK16, TGFB2, KCNMA1

Down-regulated or lower (22):
- FDFT1 (farnesyl-diphosphate farnesyltransferase 1)
- CLN5 (CLN5 lysosomal BMP synthase)
- ATG12 (autophagy related 12)
- PNLIPRP2 (pancreatic lipase related protein 2 (gene/pseudogene))
- ABCA5 (ATP binding cassette subfamily A member 5)
- HHEX (hematopoietically expressed homeobox)
- ACSBG1 (acyl-CoA synthetase bubblegum family member 1)
- AURKA (aurora kinase A)
- ST3GAL6 (ST3 beta-galactoside alpha-2,3-sialyltransferase 6)
- ABHD2 (abhydrolase domain containing 2, acylglycerol lipase)
- ADAMTS8 (ADAM metallopeptidase with thrombospondin type 1 motif 8)
- CDKN1A (cyclin dependent kinase inhibitor 1A)
- CTRB2 (chymotrypsinogen B2)
- ATXN7L1 (ataxin 7 like 1)
- INTS3 (integrator complex subunit 3)
- AKR1C1 (aldo-keto reductase family 1 member C1)
- AMACR (alpha-methylacyl-CoA racemase)
- CALM1 (calmodulin 1)
- PMPCA (peptidase, mitochondrial processing subunit alpha)
- COMT (catechol-O-methyltransferase)
- NR2F6 (nuclear receptor subfamily 2 group F member 6)
- ASIC2 (acid sensing ion channel subunit 2)

Gene set: CPC014 PC3 6H-BRD-K79404599-10.0
